Organism: Homo sapiens
Source: Harmonizome dataset NIBR DRUG-seq U2OS MoA Box Gene Expression Profiles
Set type: drug perturbation
Association: gene-drug perturbation associations by differential expression of gene following drug perturbation
Measurement: gene expression by RNA-seq

Increased expression (6):
MYL6 PXDNL RRP9 RPL37A IRAK1 TIGD5

Decreased expression (52):
TMSB10, MCUB, EFEMP1, POLR2M, PRIM2, SRFBP1, CSNK1G3, LRRC28, RRM2, OSBPL8, TOMM5, CCT5, JPT1, SC5D, RIN2, CTSC, RPL26, MT1E, OIP5, RPS8, RAN, SENP6, SAAL1, RCAN2, ERH,
TYMS, AMPH, SLC25A3, RPS3A, NDN, RPL9, YWHAQ, LDHD, PCLAF, RPL22, TPM1, CCT2, MLH1, BLOC1S6, COA4, OCIAD1, GOLPH3L, DNAJA1, ENTPD4, EID1, RMDN1, HADHB, MRPL33, GBE1, UBE4B,
SEC11C, STMN1

Gene set: BC-62-RZ55_1uM
Dose=1uM, Flavopereirine, 5-HT Reuptake Inhibitors;Acetylcholinesterase Inhibitors;DNA-Intercalating Drugs targeting ACHE, SLC6A4 (Novartis, 65171)
Link: https://pubchem.ncbi.nlm.nih.gov/compound/65171
